Set: CRCGN014_HEPG2_3H:D04
Species: Homo sapiens
Database: Harmonizome dataset Carcinogenome Chemical Perturbation Carcinogenicity Signatures
Description: tretinoin 40.2 um perturbation at 3 h in HEPG2 (Carcinogenome)
Set type: small molecule perturbation
Association: gene-small molecule perturbation associations by differential expression of gene following small molecule perturbation
Measurement: gene expression by L1000 assay

Increased expression (44):
- HMOX1 (heme oxygenase 1)
- DDIT4 (DNA damage inducible transcript 4)
- UBQLN2 (ubiquilin 2)
- HOXA5 (homeobox A5)
- CBR3 (carbonyl reductase 3)
- SFTPB (surfactant protein B)
- TXNRD1 (thioredoxin reductase 1)
- SQSTM1 (sequestosome 1)
- NOSIP (nitric oxide synthase interacting protein)
- MCOLN1 (mucolipin TRP cation channel 1)
- ABCC5 (ATP binding cassette subfamily C member 5)
- CEBPA (CCAAT enhancer binding protein alpha)
- ABHD6 (abhydrolase domain containing 6, acylglycerol lipase)
- ABHD4 (abhydrolase domain containing 4, N-acyl phospholipase B)
- MYC (MYC proto-oncogene, bHLH transcription factor)
- TRIB3 (tribbles pseudokinase 3)
- CLPX (caseinolytic mitochondrial matrix peptidase chaperone subunit X)
- E2F2 (E2F transcription factor 2)
- NUDT9 (nudix hydrolase 9)
- CXCL2 (C-X-C motif chemokine ligand 2)
- MTHFD2 (methylenetetrahydrofolate dehydrogenase (NADP+ dependent) 2, methenyltetrahydrofolate cyclohydrolase)
- CYCS (cytochrome c, somatic)
- LOC122526780 (uncharacterized LOC122526780)
- INPP4B (inositol polyphosphate-4-phosphatase type II B)
- EPHB2 (EPH receptor B2)
- HSPA1A (heat shock protein family A (Hsp70) member 1A)
- FCHO1 (FCH and mu domain containing endocytic adaptor 1)
- C2CD2 (C2 calcium dependent domain containing 2)
- ICAM1 (intercellular adhesion molecule 1)
- IKBKE (inhibitor of nuclear factor kappa B kinase subunit epsilon)
- PCK2 (phosphoenolpyruvate carboxykinase 2, mitochondrial)
- HOXA7 (homeobox A7)
- ADRB2 (adrenoceptor beta 2)
- GFOD1 (Gfo/Idh/MocA-like oxidoreductase domain containing 1)
- PPP1R13B (protein phosphatase 1 regulatory subunit 13B)
- UFM1 (ubiquitin fold modifier 1)
- KCNK1 (potassium two pore domain channel subfamily K member 1)
- ABCB6 (ATP binding cassette subfamily B member 6 (LAN blood group))
- HOXA4 (homeobox A4)
- GNAI2 (G protein subunit alpha i2)
- RCOR1 (REST corepressor 1)
- TSKU (tsukushi, small leucine rich proteoglycan)
- NUCB2 (nucleobindin 2)
- GOLT1B (golgi transport 1B)

Decreased expression (24):
- PCNA (proliferating cell nuclear antigen)
- LDHD (lactate dehydrogenase D)
- MRPS2 (mitochondrial ribosomal protein S2)
- CDC25B (cell division cycle 25B)
- ZNF586 (zinc finger protein 586)
- CCNB2 (cyclin B2)
- SUPV3L1 (Suv3 like RNA helicase)
- TLR4 (toll like receptor 4)
- NT5DC2 (5'-nucleotidase domain containing 2)
- LSM5 (LSM5 homolog, U6 small nuclear RNA and mRNA degradation associated)
- CNDP2 (carnosine dipeptidase 2)
- DNMT1 (DNA methyltransferase 1)
- SNX11 (sorting nexin 11)
- STX4 (syntaxin 4)
- RPS4Y1 (ribosomal protein S4 Y-linked 1)
- FANCI (FA complementation group I)
- OXA1L (OXA1L mitochondrial inner membrane insertase)
- CALML4 (calmodulin like 4)
- NCALD (neurocalcin delta)
- CAPN15 (calpain 15)
- DUSP6 (dual specificity phosphatase 6)
- PPP1R26 (protein phosphatase 1 regulatory subunit 26)
- CSK (C-terminal Src kinase)
- IPO13 (importin 13)
